Gene set: Kinase Ck2 Th17 Cell GSE86976 1
Species: Mus musculus
Database: Enrichr library RNAseq Automatic GEO Signatures Mouse
Study: GSE86976
Set type: genes differentially expressed between conditions of a GEO RNA-seq study

Up-regulated or higher (250):
1810009A15Rik, 9430015G10Rik, 9930111J21Rik1, Aaas, Aars1, Adgrl1, Adpgk, Adrm1, Aff1, Aldh18a1, Anapc5, Ankle1, Anln, Anxa3, Arhgap11a, Arhgap19, Armcx4, Aspm, Atad2, Atad5, Atl2, Rad54l, Aurka, Bard1, Bcl7a,
Bclaf3, Bmerb1, Bora, Brca1, Brca2, Brd8, Bub1b, Cbx5, Ccna2, Ccnb1, Ccnb2, Cd69, Cdc20, Cdca2, Cdca3, Cdca5, Cdca8, Cdk1, Cdkn2c, Cdkn3, Cdt1, Celsr2, Cenpe, Cenpf, Cenph,
Cep295, Cep55, Cep85, Chd3, Chtf18, Ckap2, Ckap2l, Cnksr3, Cntrob, Col11a2, Coro6, Cpsf7, Crip2, Cse1l, Ctc1, Dbf4, Ddias, Ddx39b, Cit, Dis3, Dlgap5, Dnmt1, Dsn1, Dtl, E2f2,
Ect2, Espl1, Fanca, Fancd2, Fignl1, Foxm1, Foxp3, Gap43, Gm6750, Gprin3, Gtse1, H2ax, H2az1, Haspin, Haus3, Haus6, Hirip3, Hmgb2, Hmgn1, Hmgn5, Hmgxb4, Hmmr, Ifi203, Ifitm7, Ifrd1,
Il9, Ilf2, Incenp, Ints7, Ipo9, Kcnk6, Kif11, Kif15, Kif18b, Kif20b, Kif22, Kif23, Kif2c, Kifc1, Kifc5b, Klf2, Kmt5a, Knl1, Knstrn, Kntc1, Lig1, Lmo4, Lyar, Mad2l1, Mars1,
Mastl, Mbd6, Mbnl3, Mcm10, Me3, Meaf6, Melk, Mis18a, Mis18bp1, Mki67, Mms22l, Mphosph9, Mtr, Mtrr, N4bp1, Nars1, Ncapd2, Ncapg, Ncapg2, Ncaph, Ndc1, Ndc80, Nek2, Neo1, Nfatc2ip,
Nfya, Nrm, Nucks1, Nudc, Nuf2, Nup133, Nup160, Nup62, Nusap1, Odf2, Palb2, Pbk, Pbrm1, Pcnt, Pfas, Phf19, Phf21b, Phgdh, Pidd1, Pkmyt1, Pkp4, Plk1, Plk4, Pold1, Pold3,
Pole, Polq, Ppp2r5d, Prc1, Prps1, Prr11, Pspc1, Ptp4a1, Racgap1, Rad18, Rad51ap1, Rbbp8, Rbl1, Rcc2, Reep4, Rfc4, Rgl2, Rims3, Rtel1, Rxra, Sapcd2, Set, Setd6, Sgo1, Sgo2a,
Shcbp1, Shmt2, Ska1, Ska3, Slc25a10, Slc43a3, Slc4a8, Slc9a5, Slfn3, Smc1a, Smc2, Smc4, Spag5, Spdl1, Stil, Stub1, Suv39h1, Tacc3, Taf15, Taf4, Taf5, Tars1, Tead1, Tedc1, Ticrr,
Timeless, Tk1, Tmem109, Tmem129, Tmpo, Top2a, Topbp1, Tpx2, Traf6, Traip, Trip13, Troap, Ttk, Ube2c, Ube2s, Uchl1, Uchl5, Unc5a, Usp1, Wtip, Xndc1, Rad51, Zbtb18, Zfp367, Zwilch

Down-regulated or lower (250):
Adora2a, Hmgcl, Gm5537, Irag2, Stat4, Hk1, Tmtc2, Ak4, Slc49a4, Anxa7, Btg1, Patj, Gsap, Dgat1, Gnpda2, Ap1b1, Ptprk, Scrt1, Sertad1, Ptpn22, Lum, Plek, Dusp4, Arap1, Ctla2b,
Arhgap15, Gngt2, S1pr4, Rmc1, Ly6a, Vwa5a, Eeig1, Gnb5, Lrrc71, Fosl2, Cd28, Slc1a1, Dennd11, Cyp4f16, Aldh1l1, Kcnc3, Fam184b, Slc16a3, Casp6, Bend5, Hmgcs1, Plac8, Nsf, Map3k5, Pygl,
Evl, Vdac1, Rraga, Rora, Mt1, Il7r, Ckb, Swap70, Plin2, Tcp11l2, Ccr2, C920009B18Rik, Ltb4r1, Mctp2, Rubcn, Gnpda1, Prdx5, Gypc, Cd3d, Cdc14b, Myo10, Bnip5, Disp1, Alg11, Gpr65,
Camk2d, Jakmip1, Dnai4, Cul9, Mapre2, Vps37b, Atp7b, Nedd4, Tnfrsf9, Ly6c1, Smad3, Ogt, Rftn1, Slc27a1, Fam162a, Zfp36l1, Cd4, Col4a1, Maged2, Mboat2, Matk, Rundc3b, Smim3, Tspo, Lamc3,
Gm6457, Ypel5, Ripk3, Mgarp, Ddr1, Lxn, Rbfox2, Calcoco1, Axl, Wwp1, Id2, Serpine1, Pecam1, Emb, BC021614, Gimap6, Map2k6, Mgmt, Gm2a, Gopc, Apobr, Bcl2l11, Igf2r, Rnf125, Sox5,
Trib2, Smox, Anxa2, Igf1r, Mgrn1, Acadm, Satb1, Pdk1, Cd27, Tgfb3, Syne1, Wdr81, Slc4a4, Bnip3, Arap2, Rgs11, Unc119b, Klk8, Ms4a6b, Arrb1, Chm, Mgll, Hsd17b7, Eid1, Hexb,
Rbpj-ps3, Ralb, Rps6ka3, Synpo, Gimap8, Serpinf1, Fam107b, Ly6g, Dap, Hdac4, Tubb6, Ptpn5, Sema4f, Ldhd, Higd1a, Ube2q2, Il23r, Itga3, Gpm6b, Itgb7, Sh3pxd2b, Gimap4, Hvcn1, Kctd12, Timp1,
Degs2, Ascl2, Plcb2, Gpr171, Ostf1, Pbxip1, Cdh17, Cblb, Srgn, Ripor2, Egln1, Sqor, Zbtb4, Tigit, Abcb9, Gpr18, Nxpe3, Kdm5d, Kdm5b, Tiam1, Cd3g, Gm5421, Slc2a3, Gpr174, Pde4d,
Lgr4, P4ha2, Tnfrsf8, Srgap3, Apol7e, Nebl, RP23-41B18.5, Smpdl3a, Atp8b4, Specc1, Dipk2a, Pstpip1, Serpinb1a, Spin4, Ppme1, Mxd1, Rab43, Ache, Agl, Galc, Ccr5, Ctla2a, Ppp1r14c, Myof, Cd24a,
Mt2, Scml4, Prelid2, Fanci, Ier3ip1, Cxcr4, Gpr183, Atp6v0d2, Gm11346, Piwil2, Appl2, Crispld2, Osbpl9, St6gal1, Pfkfb3, Aldoc, Ly9, Gzma, Gem, Adora2b, Prnp, Dpy19l3, Rest, Cst7, Gsn
